SLC30A1
Homo sapiens, CM4AI KOLF21J CRISPRi Gene Perturbation Atlas, Harmonizome

Up-regulated genes (249):
A4GALT, ACSM5, ACTL6B, ADAMTSL2, ADCY3, ADH1C, ADTRP, AKR7A3, AMBN, ANKRD16, ANKRD30B, ANKRD53, ANKRD62, ARHGAP10, ARHGEF9, ASAH2, ASIC4, ATP13A5, ATP4A, ATP6V0D2, BAZ2A, BECN1, BIN2, BMX, BRWD1,
BTBD19, C16orf46, C19orf67, C3AR1, C3orf22, C8orf89, CAVIN4, CCDC38, CCNI2, CD19, CD200R1, CD8A, CDC37, CDK2AP1, CELA2A, CFHR3, CGAS, CIMAP1B, CLDND1, CLEC2A, CMTM1, CMTM2, CNPY2, CORO6, COXFA4L2,
CRYZL2P-SEC16B, CSF1, CYP2J2, DCT, DDIAS, DDTL, DIRAS2, DMGDH, DNAAF19, DNAH2, DPCD, DRD1, DSG3, DSPP, EDN2, EOMES, EPO, ESYT2, EVI5L, EVPL, EXOC3L1, FAM237A, FBLN7, FBXO3, FGFR4,
GATA2, GC, GCM1, GP5, GPR179, GPR22, GPR75, GPT, GRAPL, GSTT2, GUCY2F, H2BC3, HACL2, HAL, HBB, HMGB1, HMGCS2, HMGN2, HPGDS, HRCT1, HTR1B, HTR6, IFNAR2, IL18R1, IL1A,
IL23R, IQGAP3, IRAK4, ITGA11, ITGBL1, ITIH4, KLK6, LITAFD, LMX1B, LOC124906892, LRCOL1, LRRC15, LVRN, MAB21L1, MAGEA10, MATCAP2, MBLAC1, MED22, MEIOSIN, METTL22, METTL25B, MEX3A, MORC3, MORN5, MOV10L1,
MSLN, MT1A, MT1E, MT1F, MT1G, MT1H, MT1X, MT2A, MUC22, MYBPC3, MYH1, MYL10, NANOGNB, NANOS3, NDP, NDUFS5, NICN1, NLRX1, NOL9, NPIPB8, NR1I2, NR2F2, NUTM2E, NXPE4, OR2AG2,
OR2D3, OR52A5, OR52N2, OR9Q1, OTOP2, OVCH1, OXER1, PACSIN3, PAX2, PAX5, PCDHAC2, PCDHB4, PGAM4, PGM5, PHAF1, PHF24, PLEKHG7, PLEKHS1, POLR2J2, POM121L2, PPP1R14C, PRB3, PRDM12, PRDM13, PRR29,
PTGIS, PTPN20, PUM2, PVRIG, PYCR1, RAC3, RASD1, RHOXF2B, RPL27A, RPL37A, RSPH4A, SAMD11, SCAMP2, SCN2B, SCNN1D, SCNN1G, SCT, SDC1, SGSM1, SHMT1, SHQ1, SIM1, SIM2, SKAP2, SLC22A11,
SLC22A6, SLC22A9, SLC23A3, SLC28A1, SLC7A4, SLC9C2, SLITRK3, SMC4, SMKR1, SPDYE2B, SPEM1, SPHKAP, SPI1, SYN2, TBC1D28, TEX19, TEX52, TEX53, THEMIS, TIMM29, TLR7, TMEM132E, TMEM176A, TMEM270, TMEM67,
TMPRSS11F, TOX, TPSD1, TSPAN3, TTC29, TYRO3, UBASH3B, UBXN10, UGT2B4, UQCC3, UQCC6, VAV2, VCX3B, VIPR2, WDR64, WFDC11, ZC3H11D, ZNF275, ZNF556, ZNF614, ZNF680, ZNF705D, ZNF831, ZSWIM3
